Gene list: CPC010 HT29 6H-trichostatin a-10.0
Species: Homo sapiens
Database: Enrichr library LINCS L1000 Chem Pert
Set type: genes differentially expressed after treatment with a drug or compound
Resource: https://clue.io/

Up-regulated or higher (84):
- ABR (ABR activator of RhoGEF and GTPase)
- ACAA2 (acetyl-CoA acyltransferase 2)
- AKAP1 (A-kinase anchoring protein 1)
- AKAP10 (A-kinase anchoring protein 10)
- AKAP8L (A-kinase anchoring protein 8 like)
- ALAD (aminolevulinate dehydratase)
- ALDH18A1 (aldehyde dehydrogenase 18 family member A1)
- ALDH1B1 (aldehyde dehydrogenase 1 family member B1)
- ANXA2P2 (annexin A2 pseudogene 2)
- APBA1 (amyloid beta precursor protein binding family A member 1)
- APOC4 (apolipoprotein C4)
- APOE (apolipoprotein E)
- ARHGDIA (Rho GDP dissociation inhibitor alpha)
- ARIH1 (ariadne RBR E3 ubiquitin protein ligase 1)
- ATF5 (activating transcription factor 5)
- ATP6V0A2 (ATPase H+ transporting V0 subunit a2)
- ATP6V1D (ATPase H+ transporting V1 subunit D)
- BAX (BCL2 associated X, apoptosis regulator)
- BEST2 (bestrophin 2)
- BMP10 (bone morphogenetic protein 10)
- C10orf95 (chromosome 10 open reading frame 95)
- C11orf71 (chromosome 11 open reading frame 71)
- C1orf35 (chromosome 1 open reading frame 35)
- C6orf120 (chromosome 6 open reading frame 120)
- CA5BP1 (carbonic anhydrase 5B pseudogene 1)
- CAPN9 (calpain 9)
- CCDC144A (coiled-coil domain containing 144A)
- CCNA1 (cyclin A1)
- CCNA2 (cyclin A2)
- CD3E (CD3 epsilon subunit of T-cell receptor complex)
- CD8B (CD8 subunit beta)
- CDK10 (cyclin dependent kinase 10)
- CDKN2A (cyclin dependent kinase inhibitor 2A)
- CELSR3 (cadherin EGF LAG seven-pass G-type receptor 3)
- CLDN15 (claudin 15)
- COCH (cochlin)
- CPN2 (carboxypeptidase N subunit 2)
- CPNE6 (copine 6)
- CRISP1 (cysteine rich secretory protein 1)
- CTNNA1 (catenin alpha 1)
- CYP51A1 (cytochrome P450 family 51 subfamily A member 1)
- DDR1 (discoidin domain receptor tyrosine kinase 1)
- DECR2 (2,4-dienoyl-CoA reductase 2)
- DICER1 (dicer 1, ribonuclease III)
- DNAH3 (dynein axonemal heavy chain 3)
- ECEL1 (endothelin converting enzyme like 1)
- EDA (ectodysplasin A)
- EPHA3 (EPH receptor A3)
- EPOR (erythropoietin receptor)
- ESRRA (estrogen related receptor alpha)
- ETV2 (ETS variant transcription factor 2)
- FBXO24 (F-box protein 24)
- FSHB (follicle stimulating hormone subunit beta)
- GK (glycerol kinase)
- GLO1 (glyoxalase I)
- GNAQ (G protein subunit alpha q)
- GTF2H3 (general transcription factor IIH subunit 3)
- H2AX (H2A.X variant histone)
- HSPH1 (heat shock protein family H (Hsp110) member 1)
- IGHM (immunoglobulin heavy constant mu)
- IKBKB (inhibitor of nuclear factor kappa B kinase subunit beta)
- KIR3DL1 (killer cell immunoglobulin like receptor, three Ig domains and long cytoplasmic tail 1)
- KIT (KIT proto-oncogene, receptor tyrosine kinase)
- LDHC (lactate dehydrogenase C)
- MACROH2A1 (macroH2A.1 histone)
- MAP1LC3B (microtubule associated protein 1 light chain 3 beta)
- MAP3K4 (mitogen-activated protein kinase kinase kinase 4)
- MELK (maternal embryonic leucine zipper kinase)
- MTMR7 (myotubularin related protein 7)
- NFIB (nuclear factor I B)
- NOTCH1 (notch receptor 1)
- NUBP2 (NUBP iron-sulfur cluster assembly factor 2, cytosolic)
- PDE3B (phosphodiesterase 3B)
- PLS1 (plastin 1)
- PRCP (prolylcarboxypeptidase)
- PROS1 (protein S)
- RAB3GAP2 (RAB3 GTPase activating non-catalytic protein subunit 2)
- RASA1 (RAS p21 protein activator 1)
- SLC14A2 (solute carrier family 14 member 2)
- TAF9B (TATA-box binding protein associated factor 9b)
- TLL2 (tolloid like 2)
- TM9SF3 (transmembrane 9 superfamily member 3)
- VWA7 (von Willebrand factor A domain containing 7)
- ZNF586 (zinc finger protein 586)

Down-regulated or lower (59):
AFAP1, ALX3, ARHGAP25, ARID4B, ASGR1, ASMT, CADM4, CBS, CCZ1, CDK5RAP3, CEP43, CEP57, CHD3, CHRNA3, CLDN7, CMKLR1, COA1, COL7A1, CR2, CTRL, CUL9, CYP2A7P1, DAXX, DEGS1, DKK3,
DMAC2L, DSP, DTNA, ELK4, EPS8L2, EVA1B, FAM149B1, FBXO42, FRMPD4, GNPAT, H3C8, HAVCR1, HFE, HSD17B11, JMJD6, JPT2, KRT4, METRN, NIPSNAP1, NUS1P3, PCM1, PCMT1, PPM1H, RECK, RERE,
RFX5, SH3BP5, SLC25A46, SMNDC1, STAT5B, TCERG1, TSPAN3, TUBB6, USP14
